altretamine-5688
Homo sapiens, Harmonizome dataset CMAP Signatures of Differentially Expressed Genes for Small Molecules

Set type: small molecule perturbation
Association: gene-small molecule associations by differential expression of gene following small molecule perturbation
Measurement: gene expression by microarray

Increased expression (98):
- CROCCP3 (CROCC pseudogene 3)
- PLCB1 (phospholipase C beta 1)
- CFAP69 (cilia and flagella associated protein 69)
- MASP1 (MBL associated serine protease 1)
- SLC1A4 (solute carrier family 1 member 4)
- CTLA4 (cytotoxic T-lymphocyte associated protein 4)
- ABCA2 (ATP binding cassette subfamily A member 2)
- THBS3 (thrombospondin 3)
- ZP2 (zona pellucida glycoprotein 2)
- RASIP1 (Ras interacting protein 1)
- VRTN (vertebrae development associated)
- SNTA1 (syntrophin alpha 1)
- MNDA (myeloid cell nuclear differentiation antigen)
- RPS6KA6 (ribosomal protein S6 kinase A6)
- CEACAM3 (CEA cell adhesion molecule 3)
- TRA (T cell receptor alpha locus)
- SOX21 (SRY-box transcription factor 21)
- CHRNA3 (cholinergic receptor nicotinic alpha 3 subunit)
- CD40LG (CD40 ligand)
- GPM6B (glycoprotein M6B)
- DOCK9 (dedicator of cytokinesis 9)
- HFE (homeostatic iron regulator)
- PDE4D (phosphodiesterase 4D)
- IL1R1 (interleukin 1 receptor type 1)
- ZNF37BP (zinc finger protein 37B, pseudogene)
- PHF1 (PHD finger protein 1)
- LGALS9 (galectin 9)
- TPSB2 (tryptase beta 2)
- TP63 (tumor protein p63)
- CD177 (CD177 molecule)
- TMLHE (trimethyllysine hydroxylase, epsilon)
- ERO1B (endoplasmic reticulum oxidoreductase 1 beta)
- SMR3A (submaxillary gland androgen regulated protein 3A)
- PRX (periaxin)
- SLC12A6 (solute carrier family 12 member 6)
- SIRT4 (sirtuin 4)
- NFX1 (nuclear transcription factor, X-box binding 1)
- TRPC6 (transient receptor potential cation channel subfamily C member 6)
- TCP10L3 (t-complex 10 like 3 (pseudogene))
- ICOSLG (inducible T cell costimulator ligand)
- MCTP1 (multiple C2 and transmembrane domain containing 1)
- WIF1 (Wnt inhibitory factor 1)
- EFCAB11 (EF-hand calcium binding domain 11)
- SERPINE1 (serpin family E member 1)
- RAB3A (RAB3A, member RAS oncogene family)
- SLC6A16 (solute carrier family 6 member 16)
- SH2D3A (SH2 domain containing 3A)
- SLC12A4 (solute carrier family 12 member 4)
- CLDN15 (claudin 15)
- PLEKHO2 (pleckstrin homology domain containing O2)
- MYH15 (myosin heavy chain 15)
- GPR22 (G protein-coupled receptor 22)
- MOB3B (MOB kinase activator 3B)
- FOXG1 (forkhead box G1)
- SYT13 (synaptotagmin 13)
- KLK2 (kallikrein related peptidase 2)
- TBC1D2B (TBC1 domain family member 2B)
- AVPR2 (arginine vasopressin receptor 2)
- CHRNA4 (cholinergic receptor nicotinic alpha 4 subunit)
- NRP1 (neuropilin 1)
- ACAA2 (acetyl-CoA acyltransferase 2)
- FADS2 (fatty acid desaturase 2)
- CYP3A7 (cytochrome P450 family 3 subfamily A member 7)
- UTS2 (urotensin 2)
- TAF6L (TATA-box binding protein associated factor 6 like)
- TCP11L1 (t-complex 11 like 1)
- NECTIN1 (nectin cell adhesion molecule 1)
- ARHGAP24 (Rho GTPase activating protein 24)
- MTSS1 (MTSS I-BAR domain containing 1)
- DCN (decorin)
- LMX1B (LIM homeobox transcription factor 1 beta)
- SEMA3G (semaphorin 3G)
- NEK1 (NIMA related kinase 1)
- WDR55 (WD repeat domain 55)
- PRND (prion like protein doppel)
- CADM3 (cell adhesion molecule 3)
- CYP4F2 (cytochrome P450 family 4 subfamily F member 2)
- CMAHP (cytidine monophospho-N-acetylneuraminic acid hydroxylase, pseudogene)
- BCAM (basal cell adhesion molecule (Lutheran blood group))
- NDOR1 (NADPH dependent diflavin oxidoreductase 1)
- SPAG8 (sperm associated antigen 8)
- LZTS3 (leucine zipper tumor suppressor family member 3)
- ITGBL1 (integrin subunit beta like 1)
- OVOL1 (ovo like transcriptional repressor 1)
- OR10H1 (olfactory receptor family 10 subfamily H member 1)
- XRCC6 (X-ray repair cross complementing 6)
- RGS12 (regulator of G protein signaling 12)
- TMEM242 (transmembrane protein 242)
- RBM12B (RNA binding motif protein 12B)
- MRNIP (MRN complex interacting protein)
- FGL2 (fibrinogen like 2)
- CYP2A6 (cytochrome P450 family 2 subfamily A member 6)
- ALX4 (ALX homeobox 4)
- ELSPBP1 (epididymal sperm binding protein 1)
- LLPH (LLP homolog, long-term synaptic facilitation factor)
- LY6G6C (lymphocyte antigen 6 family member G6C)
- MED16 (mediator complex subunit 16)
- CELA3A (chymotrypsin like elastase 3A)

Decreased expression (95):
ACADSB, ADGRG2, ALG12, AMT, ANKRD13C-DT, ARRB1, AXIN1, BAG4, BBOF1, BMP15, BTF3P12, C2orf68, CALCOCO1, CAMTA1, CCDC25, CCDC88C, CCP110, CFD, CGA, CIAO3, CIC, COPS7B, CRABP1, CTC1, ELOVL4,
FAM169A, FUT1, GIT1, GPALPP1, H1-3, H2AJ, HERC6, HGSNAT, HSD17B11, HYAL2, INTS11, IRF7, JMJD4, KCNMB3, KPNA4, KYAT1, LAIR2, LCP1, LIN37, MAN2C1, MANBA, MAP3K2, MED24, MICAL3, MXD3,
NES, NR1H3, NT5DC3, NXPE3, OXR1, PCBP4, PITX2, PPIP5K1, PRODH, PRPH, PTPRE, PYCR3, RAB3D, RHOBTB1, RNPEPL1, RPL13P5, SCGB2A2, SLC25A23, SLC26A6, SLC44A1, SLC9A2, SNX10, SPATA7, STAG3, SUSD4,
TAF4B, TASL, TIMM10B, TNRC6B, TREM1, UBL4A, UBTD1, USP5, VEGFC, VGF, VPS33A, WDR25, XK, XYLT2, ZNF286A, ZNF329, ZNF350, ZNF675, ZNF747, ZNF778
